Gene set: Furosemide_SW 900
Species: Homo sapiens
Database: Harmonizome dataset Tahoe Therapeutics Tahoe 100M Perturbation Atlas
Description: Furosemide perturbation in SW 900 cell line (Tahoe Therapeutics)
Set type: drug perturbation
Association: gene-drug perturbation associations by differential expression of gene following drug perturbation
Measurement: gene expression by RNA-seq

Increased expression (100):
FTH1, FN1, VEGFA, GAPDH, P4HA1, NDRG1, NAMPT, TXNIP, HSP90B1, STC2, FAM13A, HLA-B, MRPS6, ITGA2, BNIP3, PLOD2, SQSTM1, RPL35A, CD109, DCBLD2, SLC5A3, RPS12, LIMCH1, LIFR, PDE4D,
IGFBP3, B2M, ITGA1, RPS8, RPL37A, MCTP2, RBPJ, DENND5B, GRB10, DUSP6, RPS27, SLC6A6, NRP1, ANKIB1, NPAS2, ENO1, ZCCHC7, AKAP12, HLA-A, SLC2A3, KDM5B, EFNA5, TTC3, ARID4B, BHLHE40,
SF3B1, POFUT4, ERO1A, GOLGA4, PAG1, RFX2, BLZF1, P4HB, IFI6, KDM2A, SPATS2L, CD55, MAPKAPK2, SLC25A37, CDK13, CD44, SF3A1, DDX24, ADAR, SIRT1, LGALS8, SLC2A1, MTDH, ANKRD28, CSNK1A1,
AKAP9, LRRFIP1, HLA-C, ELL2, ANGPTL4, OSMR, RPS11, DDIT4, DNAJC1, BIRC6, RPS3, AREG, AOPEP, RPS6, DOCK5, IGF2BP2, PDIA4, DSG2, GNPDA1, RALGPS2, MMAB, PJA2, MAP3K5, TMEM165, MINDY2

Decreased expression (100):
TMSB10 PTGS2 VCL PTMA CYP1B1 EXT1 VIM UBC S100A6 CENPF HMGA2 MYH9 LOC102724023 NPM1 CALM2 CXCL8 AEBP2 POTEF ASPH HNRNPH1 IER3 PDLIM5 MKI67 IFI27 ASPM
NCOA7 RPLP1 PALLD GALNT2 NTN4 INTS6 SLC25A36 NRIP1 NUCKS1 FTL PKM WDR1 ARL6IP1 HNRNPA2B1 ZSWIM6 ETV1 ENO2 RAB31 CAPN2 ABCA1 HIF1A EIF3A RPS27A RAD21 HNRNPU
CTNND1 HMGA1 CANX SLC20A1 YWHAZ RPS24 HSP90AB1 UBASH3B VMP1 NFE2L2 TBC1D8 TFG CALM1 SFRP1 ACTN1 IFI16 SCD PCBP2 RHEB TPM4 EIF4A1 RBM39 JUN TM4SF1 TUFT1
RPS5 ANP32E RBM25 DIAPH3 TOP2A SPAG9 RAB10 LAP3 ABL2 FAM20C LDHA CORO1C QSOX1 IL6ST HMGB3 ZFC3H1 NAV2 HUWE1 EGR1 PMAIP1 PSMD12 RRBP1 RUNX1 ZBTB20 HNRNPC
